BRD-K02471501
Homo sapiens, Harmonizome dataset LINCS L1000 CMAP Chemical Perturbation Consensus Signatures

Set type: small molecule perturbation
Association: gene-small molecule associations by differential expression of gene following small molecule perturbation
Measurement: gene expression by L1000 assay

Increased expression (260):
PJA1, CD177, TRH, SLC30A10, BDKRB1, TBXA2R, MAP1LC3C, MAPK13, HERC3, GP5, ZNF639, BAG5, ZNF493, DDX52, PLCXD1, SOCS5, ZNF132, FZD1, KRT12, CCL2, IL26, KCNK3, USP46, BEND5, ZNF197,
ABCA11P, LAMA3, EIF4E, SLC2A1, CRIP1, B3GALNT1, KCNK10, EXOG, VEGFC, ATF1, OR2B2, SHB, PSPH, MBD5, GREM2, DHRS7B, TMEM165, ADAMTSL2, HDAC4, ALDH1A3, OPA3, SYNE3, PLAAT2, HK2, SEC61A2,
MAGEB3, STXBP2, POGLUT1, NABP1, PDCL, UXS1, ZNF410, LYRM1, HUNK, ABHD14A, SRR, ADGRF1, JUN, EBF2, CPB1, SLCO4C1, STRN3, TRO, STAC, SNRPB, ANOS1, TLK2, TRMT9B, MTERF3, ZNF506,
RAN, QTMAN, KRT37, CRACDL, DDOST, ZBED2, THNSL1, HDDC2, ANKRD1, RPL23AP7, C9orf40, DMC1, ZNF362, NRAS, NGFR, GPALPP1, ATP6V0A2, MUC1, KITLG, OLFML3, NXPE3, PPP3CC, ZNF236, RRP15, ATG101,
RASAL2, LSM2, AIPL1, LIMA1, UTS2, GLRX5, PKD1L1-AS1, IL3RA, PDCD2, INSL5, TAS2R16, NME8, MATN3, RBL1, LAMA2, SCN5A, SCGB1D1, ZSCAN9, SART3, PIH1D1, KRT34, CYP26B1, ADAMTS2, STON1, AKIRIN1,
RABIF, WDR48, CCNE2, UBE2NL, SLC26A4, ERCC8, RBM17, EIF5, UST, TSEN2, UPK3B, MAP4K5, RFTN1, TRMT61A, GATC, VGLL3, PHYH, TGM1, HEG1, EML1, FBXO22, POLH, DYNC2LI1, C3orf52, CD7,
CDCA4, PNMT, COPS3, IL21R, LARP6, ZNF140, RNF125, DCAF13, WDR3, ZNF157, TDRD1, GPX7, DEFB4A, NAT1, C1orf56, APOBEC3B, C12orf43, TMA16, WFDC1, DCAF17, CD244, SLC35F5, DRC8, CLCN1, CSF3,
SLC35F2, NIP7, RARRES1, AQP8, KLF12, MEOX2, STEAP4, GLT8D2, DIABLO, MCF2L2, KRTAP1-1, CDH22, ACADSB, KAZALD1, EPCAM, CCNJL, BRINP2, TAS2R4, STAP2, TFB2M, MAGI2, ANO10, YIPF4, RABEPK, HCN2,
HSPB8, OR2H2, PXDC1, TSR1, YY1, FRAS1, TAS2R9, MAP4K3, SMIM2, TRIM16, TGFBR3, ZNF23, C11orf21, IMPG1, DYM, SLPI, PAPPA2, STK32B, RNF17, LPAR1, ZNF107, UPK2, ABCA8, EEF1E1, CEP295,
TRAPPC13, ANAPC13, HS3ST1, PSMD7, RHOA, FLT3, CMA1, SMIM7, MOB1A, EXOSC1, HAS2, CYP2W1, SIK2, CA4, SUPT7L, CYP17A1, PKLR, KNL1, IL1A, ANKRD53, CEP43, WSB2, MPDU1, ASPSCR1, CDH11,
PDSS2, TNFSF14, MAP2K5, STEAP1B, TNS1, ACTR8, TBP, LOC100130331, NCBP3, POP5

Decreased expression (287):
HSP90B2P ITGB5 STK25 CBR1 CAPN10 STX1A DCT CD14 LUZP4 CCR1 KATNIP NSUN5 BMX PPP1R7 PSMD1 TFAP2A CAMKV FARP2 SLC7A7 PMEL CENPF ILKAP DNAH6 INTS1 NUP62
CEP250 BDH1 APOBEC1 THAP4 CCNP IK ARHGEF5 NSUN5P1 TELO2 CUL3 SUN1 SLC38A1 IFNA21 FAM184A ANKMY1 TPD52 STX16 PRG3 AMBRA1 EFHD1 BMPR2 CEP55 FOXN2 MAFB E4F1
RAD54L2 H1-3 MS4A6A CPSF1 PASK TECTA ANKZF1 TEDC2 SUPT5H COBL PRDM13 PRODH NAXD PLXND1 HNRNPA0 SCLY CD4 SEC62 HSF1 SERHL2 CAMK2B MGP ZMIZ2 TMEM132A PAQR6
API5 SDCBP SGSM3 TM4SF4 RNF185 CD163 HDLBP PRR14 SRRM2 ZNF638 PUM1 TROAP ABCB8 RIPK4 PILRA PDXDC1 RAB26 SV2B SYMPK FAF1 DRC4 KIAA0930 FSHR SEPTIN2 CLCN7
CBFA2T2 MAP3K11 SMAD5-AS1 RECQL4 PLA2G6 CPNE7 SLC26A6 C2CD2L CGREF1 SLC29A2 TMEM176A TPX2 GPR137B PLEKHM2 RHOT2 SDC3 TMCO6 PRR36 RPS6KA6 TNFSF10 SNRPA INA IMMT NAGA NUMA1
FASTK CCNI SLC6A15 KCNIP1 IFT88 MCUB CD1D INPPL1 SLC45A2 HMGXB3 HRK HIPK2 APBB3 TTLL4 SIGLEC7 SLC6A1 AKAP9 NTSR2 DNAL4 GTSE1 NTS SOX4 XAF1 GLYR1 HERC5
LIG1 KMT2A MC4R USP18 ADAM20 FAHD2A PPFIA2 LDB1 PAQR4 IGFBP5 MUS81 GHRH RIGI GPR31 PILRB AVPR1B CSF1R LENEP TPR SH2B1 USP13 ADAMTS12 HJURP DIAPH2 GPR37
HMGB1 C1orf105 CLC SFRP1 H2BC3 ANKHD1 MTMR11 NDUFA10 CENPM GIGYF2 PI4KA MKI67 CCT3 PARP12 NUP214 NBEAL2 SLC11A1 FBXL6 ATAT1 COPS7B GRINA LRRFIP1 PPIG ERAP2 PRR14L
ATP2B2 HIP1R SPSB3 ZBTB17 PIK3C2G LRTM1 DYNC2H1 ARFGAP3 SAC3D1 PRDM12 IFNA4 SYN1 SLC9A8 PKMYT1 ZSWIM8 SREBF2 CLN6 DOK2 GJA5 KCNJ10 PGAP4 SLC3A1 NXF2 RPGR TAF6
ADCY2 ADAM11 OR2S2 DIPK2B TTN ZFAND3 LILRB1 WASF3 N4BP2L2 SPANXD RIC3 TBC1D8 RNF186 JAK3 DSG2 MRNIP BLM ZCCHC2 OPLAH TMEM176B NAGK DGKZ REEP2 SOX10 TMEM8B
LOXL3 CYP2D7 CCDC81 MLANA KIFC1 ARHGAP45 H1-4 PLCH1 ALG12 PCNT PPME1 RANBP2 C2CD3 NR0B1 DNAI1 SH3BP4 HPCAL4 H2BC14 NCR2 CEP72 IER5 NBR1 DNAH9 CBS APOE
NAT2 IFT122 HDHD5 PTPRT PEX1 RASL10A SV2A LMO3 RLBP1 APBA2 CSNK1A1 PDLIM3
